Experiment: PRRX1 SIRNA T47D HUMAN GSE79586 RNASEQ UP
Species: Homo sapiens
Database: ChEA3 benchmark signatures
Content: genes that go up after a single transcription factor is knocked out, knocked down or overexpressed (GEO study)

Genes (534):
KRT8, RPL9, RHOC, ATP13A3, NOMO2, MT-CO3, SLC40A1, RAN, MAN1B1, SET, DCAF7, CCDC47, EFTUD2, CSNK1A1, GBA1, SPTAN1, OS9, CSE1L, GNA13, ATP5F1B, RPS11, UBC, DSTN, AVL9, MARS1,
SLC25A6, CA12, XYLT2, NDST1, TRIB3, GNS, SPTBN2, GRINA, LMLN, CLU, ACTG1, KMT2D, NQO1, FKBP4, ADCY9, ARHGEF12, GSE1, RPS25, MRPS18B, COX6A1, RPS20, RNF40, PDCD4, HECTD1, RAB5C,
CANT1, DDR1, ACOX1, NHSL3, RAB11FIP1, MSMO1, RPL32, ERP29, HSPA5, G3BP2, WNK1, MT-ND4, IPO7, RPL12, MLLT6, YBX1, GSN, STAU1, RPL23A, HDLBP, FOXA1, ZNF664, EIF3L, HDGF, SEC24C,
MYL6, DDOST, RACK1, USP22, GAPDH, RPL30, RPL7, SENP5, DYNLL2, FRS2, CHD4, RPS27A, STC2, MT-ATP6, KDM5B, TP53I11, EIF4G2, DHX9, MED13L, RPL22, COPA, ADAM15, AP2B1, HSPA8, ATP5MC2,
EIF4B, ARF1, TACSTD2, VPS26B, HMGCS1, PPP2R1A, CCT3, EIF1, NAP1L1, PSME3, IARS1, SYNGR2, PRKAR1A, SUPT6H, CNOT12, CDK16, RAD23B, RPS4X, KDM4B, HIF1AN, P4HB, SENP2, RC3H2, RPL37, BLCAP,
DLG5, RPLP1, NUCLEOLIN, CTSA, RSL24D1, CCT2, SPINT1, FDFT1, PAK2, HLA-C, RPS15A, MT-ND5, RPL37A, RPS24, DNAJC13, RPL17, UBA1, WDR26, SNX19, MYH9, RPS7, LY6E, CRABP2, ATP5F1A, PDZK1,
MAPRE1, PTGES3, RPN2, SUDS3, TUBA1A, RPS3A, IGF2R, TPT1, ESR1, NEU1, ATP6V1B2, APLP2, H1-0, H3-3A, GPRC5C, UBAP2L, ACTB, CAPRIN1, CLDN4, ENO1, BTG1, TOMM20, TMBIM6, PIEZO1, CS,
WSB2, ERLIN2, CASC3, CCNI, GPR107, MLEC, EEIG1, RPL18A, BLTP2, PCBP2, KIF1C, LMNA, STX3, GRN, DAG1, RPL10A, CLTC, PTPRF, STMN1, HSP90B1, RABEP1, NACA, ABCA2, SON, GHITM,
VDAC2, CTNND1, FBRS, EEF2, PRRC2C, EIF5A, CALM1, EIF5, SACK1H, WWC1, HOMER2, APP, ATF4, RAB1B, RPL28, RAB11FIP4, RPS10, JUP, GREB1, NDUFS2, ATP1A1, GATA3, DCTN5, CYP1B1, TRIM44,
SRRM2, MT-ND6, DDX21, DDX23, PREX1, TPD52L1, MT-ND4L, EIF2S3, BCL9L, RPL4, UBTF, SHMT2, AFF4, CLIC1, TP53I3, RPL11, PTP4A1, PABPC1, EEF1G, IMPDH2, AREL1, RPL38, CBX5, ATIC, CCT8,
NUMA1, YAP1, SLC35A4, EIF3CL, RPL14, CCT4, PPDPF, GID8, PTGES, SERBP1, PPIA, AP2M1, HSPA9, RPS21, CTNNA1, HNRNPC, LAPTM4B, RNASE3, RPL18, TNRC18, JPT1, IL6ST, LASP1, SLC25A3, RPS19,
PRRC2A, PAFAH1B2, ARHGDIA, TCEA1P2, SREBF2, RPL5, CSDE1, CFL1, GOLGA2, MTPN, RPS27, AHCY, HNRNPU, JAK1, NF1, CCT6A, NFE2L1, MT-CYB, SOWAHA, EPRS1, MYOF, ST14, HUWE1, ALDOA, LRPPRC,
AARS1, GCN1, HSPB1, TXNRD1, HSPB8, RPS16, RPL26, KCTD20, ATL3, WBP2, RPS5, SLC22A5, PIGS, ZNF385A, RPS13, RPL3, PRLR, ADAR, CDV3, RPL13A, DDB1, MORF4L1, ST13, MUC1, OTUB1,
ARFGEF1, EIF2S2, NSD1, EMP2, SLC7A5, XPO6, SEPTIN9, JPT2, ARF3, RPS6, PI4KB, MT-CO1, GBF1, PRDX5, PTPN14, AP1G1, TWF1, SMARCD2, FZR1, PNRC2, BCL2L1, EIF3H, PRPF8, SEPTIN8, RTN3,
RPL19, ACTR1A, CCND1, IGFBP5, ERMP1, RPL31, SLC3A2, RPL23, OGDH, PLXNB2, EEF1A2, EXOC7, RPL41, SLC11A2, RHOB, RPS23, ZFP91, SNRNP200, RDH11, PSMD2, HNRNPF, ATXN7L3B, RPL27, DLGAP5, MT-ND3,
ABCA3, ARCN1, RPS18, SSRP1, IDH2, LARP1, BTN3A3, YWHAE, MDM2, FXR1, CAND1, ANXA2, NARS1, HSP90AA1, NPM1, OLFM1, MRFAP1, DGKZ, AMFR, PRRC2B, AHNAK, TFAP2C, TRAF7, PIP4K2C, RAB11A,
CDC42SE1, DDX3X, ITPK1, UBR4, RPL8, HSP90AB1, TMEM132A, ZFYVE26, KDM2A, SLC6A6, SRPRA, PURB, LMO4, MTRNR2L12, YWHAB, TRIM28, NPEPPS, RPS17, CHCHD2, ANKRD52, FTH1, ATXN2L, RPL23AP42, RAB5B, TOB1,
RPL35A, DHCR7, PLEC, RPL6, COL12A1, PUF60, PRDX1, ADNP, MT-ND2, PRPF6, LAMP1, HOOK1, GARS1, MDH2, ZMIZ1, DUSP3, EEF1A1, RPLP0, DVL3, DHCR24, ANXA9, DYNC1H1, SEL1L, SEC61A1, KITLG,
TPM3, MAZ, MT-CO2, GNB1, SPTLC2, TAPBP, STT3A, RPS8, GSTM3, SCRN1, TMED9, EHD1, SLC25A39, PLK2, CXXC5, ARHGAP35, UGCG, PAPOLA, HMGCR, SLC39A9, LCOR, SERP1, RPL29, YWHAG, TRPS1,
NUCKS1, PTPN11, GNAS, NHERF1, ATP6AP1, NONO, EIF3C, NUP210, CTNNB1, MT-ND1, CCNG1, MKNK2, WDR1, POLDIP2, NIBAN2, RPL27A, DCP2, SLC35E2B, PPP1R15B, SF3B2, SMG5, ABCF3, CTSD, RPS3, NMT1,
UBQLN4, CPT1A, XRCC6, SQSTM1, RPL7A, HIPK3, RPS2, RPSA, TFRC, FLNB, PRKDC, GANAB, EIF4G1, TUBB2A, DAZAP2, STIP1, CCDC6, EIF3B, SEC16A, EEF1D, RBBP7, GDI2, EIF4A2, BAG6, EIF4H,
POLE3, HYOU1, EIF3E, KPNA2, MACROH2A1, NOMO1, ENSA, RPS14, CANX
